Organism: Homo sapiens
Source: Harmonizome dataset LINCS L1000 CMAP Signatures of Differentially Expressed Genes for Small Molecules
Set type: small molecule perturbation
Association: gene-small molecule associations by differential expression of gene following small molecule perturbation
Measurement: gene expression by L1000 assay

Increased expression (123):
- FOXD1 (forkhead box D1)
- SCGB2A1 (secretoglobin family 2A member 1)
- EDEM1 (ER degradation enhancing alpha-mannosidase like protein 1)
- GADD45A (growth arrest and DNA damage inducible alpha)
- CHI3L2 (chitinase 3 like 2)
- ASNS (asparagine synthetase (glutamine-hydrolyzing))
- ATF4 (activating transcription factor 4)
- ZNF91 (zinc finger protein 91)
- IGF2BP3 (insulin like growth factor 2 mRNA binding protein 3)
- KRT6B (keratin 6B)
- CEBPG (CCAAT enhancer binding protein gamma)
- DUSP5 (dual specificity phosphatase 5)
- DDX21 (DExD-box helicase 21)
- S100P (S100 calcium binding protein P)
- ISG20 (interferon stimulated exonuclease gene 20)
- CREB3L2 (cAMP responsive element binding protein 3 like 2)
- FOLR1 (folate receptor alpha)
- MFAP5 (microfibril associated protein 5)
- EPHX1 (epoxide hydrolase 1)
- SLC7A11 (solute carrier family 7 member 11)
- HMOX1 (heme oxygenase 1)
- KRT6A (keratin 6A)
- IER5 (immediate early response 5)
- ME1 (malic enzyme 1)
- KLF6 (KLF transcription factor 6)
- FTH1 (ferritin heavy chain 1)
- SAT1 (spermidine/spermine N1-acetyltransferase 1)
- ANXA1 (annexin A1)
- PCK2 (phosphoenolpyruvate carboxykinase 2, mitochondrial)
- MS4A3 (membrane spanning 4-domains A3)
- CTSL (cathepsin L)
- TSKU (tsukushi, small leucine rich proteoglycan)
- MSLN (mesothelin)
- ZFAND5 (zinc finger AN1-type containing 5)
- HSPA6 (heat shock protein family A (Hsp70) member 6)
- IFRD1 (interferon related developmental regulator 1)
- ARHGEF2 (Rho/Rac guanine nucleotide exchange factor 2)
- AKR1B10 (aldo-keto reductase family 1 member B10)
- CHI3L1 (chitinase 3 like 1)
- YARS1 (tyrosyl-tRNA synthetase 1)
- JMJD6 (jumonji domain containing 6, arginine demethylase and lysine hydroxylase)
- SYNGR3 (synaptogyrin 3)
- ATF3 (activating transcription factor 3)
- TRIM29 (tripartite motif containing 29)
- EPRS1 (glutamyl-prolyl-tRNA synthetase 1)
- ADM (adrenomedullin)
- SLPI (secretory leukocyte peptidase inhibitor)
- TSC22D3 (TSC22 domain family member 3)
- SEL1L3 (SEL1L family member 3)
- NUCB2 (nucleobindin 2)
- KLF5 (KLF transcription factor 5)
- BTG1 (BTG anti-proliferation factor 1)
- HES1 (hes family bHLH transcription factor 1)
- CD163 (CD163 molecule)
- NUPR1 (nuclear protein 1, transcriptional regulator)
- LCN2 (lipocalin 2)
- SFN (stratifin)
- TRIM16 (tripartite motif containing 16)
- GFPT1 (glutamine--fructose-6-phosphate transaminase 1)
- DUSP1 (dual specificity phosphatase 1)
- GARS1 (glycyl-tRNA synthetase 1)
- CD44 (CD44 molecule (IN blood group))
- DDIT4 (DNA damage inducible transcript 4)
- HBD (hemoglobin subunit delta)
- ELANE (elastase, neutrophil expressed)
- EPAS1 (endothelial PAS domain protein 1)
- PERP (p53 apoptosis effector related to PMP22)
- OPTN (optineurin)
- CXCL8 (C-X-C motif chemokine ligand 8)
- HMGCS1 (3-hydroxy-3-methylglutaryl-CoA synthase 1)
- SOX9 (SRY-box transcription factor 9)
- HTATIP2 (HIV-1 Tat interactive protein 2)
- DARS1 (aspartyl-tRNA synthetase 1)
- SERPINB5 (serpin family B member 5)
- SQSTM1 (sequestosome 1)
- DDIT3 (DNA damage inducible transcript 3)
- CARS1 (cysteinyl-tRNA synthetase 1)
- PPP1R15A (protein phosphatase 1 regulatory subunit 15A)
- DUSP4 (dual specificity phosphatase 4)
- POU2AF1 (POU class 2 homeobox associating factor 1)
- CD55 (CD55 molecule (Cromer blood group))
- GCLM (glutamate-cysteine ligase modifier subunit)
- KRT23 (keratin 23)
- TGFA (transforming growth factor alpha)
- SMOX (spermine oxidase)
- DNAJB9 (DnaJ heat shock protein family (Hsp40) member B9)
- BHLHE40 (basic helix-loop-helix family member e40)
- 1060P11.3
- NFIL3 (nuclear factor, interleukin 3 regulated)
- PIK3R3 (phosphoinositide-3-kinase regulatory subunit 3)
- ZFP36 (ZFP36 zinc finger CCCH-type)
- HERPUD1 (homocysteine inducible ER protein with ubiquitin like domain 1)
- TTC17 (tetratricopeptide repeat domain 17)
- TBL2 (transducin beta like 2)
- H2BC21 (H2B clustered histone 21)
- JUN (Jun proto-oncogene, AP-1 transcription factor subunit)
- ZNF165 (zinc finger protein 165)
- SCRG1 (stimulator of chondrogenesis 1)
- GLRX (glutaredoxin)
- SARS1 (seryl-tRNA synthetase 1)
- MAP1B (microtubule associated protein 1B)
- GAB2 (GRB2 associated binding protein 2)
- SIK1 (salt inducible kinase 1)
- AKR1C2 (aldo-keto reductase family 1 member C2)
- MAFG (MAF bZIP transcription factor G)
- RIT1 (Ras like without CAAX 1)
- RIOK3 (RIO kinase 3)
- H2BC8 (H2B clustered histone 8)
- ITGA6 (integrin subunit alpha 6)
- AKR1C3 (aldo-keto reductase family 1 member C3)
- SIK3 (SIK family kinase 3)
- AKR1C1 (aldo-keto reductase family 1 member C1)
- CTSZ (cathepsin Z)
- TXNRD1 (thioredoxin reductase 1)
- SLC3A2 (solute carrier family 3 member 2)
- STC2 (stanniocalcin 2)
- IARS1 (isoleucyl-tRNA synthetase 1)
- VEGFA (vascular endothelial growth factor A)
- PHGDH (phosphoglycerate dehydrogenase)
- RGCC (regulator of cell cycle)
- SOD2 (superoxide dismutase 2)
- NFKBIB (NFKB inhibitor beta)
- NOTCH1 (notch receptor 1)

Decreased expression (121):
- CDC45 (cell division cycle 45)
- RRM2 (ribonucleotide reductase regulatory subunit M2)
- MAD2L1 (mitotic arrest deficient 2 like 1)
- DCK (deoxycytidine kinase)
- MCM10 (minichromosome maintenance 10 replication initiation factor)
- POLE2 (DNA polymerase epsilon 2, accessory subunit)
- HMMR (hyaluronan mediated motility receptor)
- NPY1R (neuropeptide Y receptor Y1)
- DHFR (dihydrofolate reductase)
- CENPN (centromere protein N)
- CCNA2 (cyclin A2)
- H4C3 (H4 clustered histone 3)
- SRSF1 (serine and arginine rich splicing factor 1)
- RACGAP1 (Rac GTPase activating protein 1)
- TMEM106C (transmembrane protein 106C)
- LIG1 (DNA ligase 1)
- PTTG1 (PTTG1 regulator of sister chromatid separation, securin)
- GUCY1B1 (guanylate cyclase 1 soluble subunit beta 1)
- THBS1 (thrombospondin 1)
- ADGRF5 (adhesion G protein-coupled receptor F5)
- MYBPC1 (myosin binding protein C1)
- RELN (reelin)
- RAD54B (RAD54 homolog B)
- GPD1L (glycerol-3-phosphate dehydrogenase 1 like)
- CCNB2 (cyclin B2)
- GMNN (geminin DNA replication inhibitor)
- CDK1 (cyclin dependent kinase 1)
- HOXC6 (homeobox C6)
- DUT (deoxyuridine triphosphatase)
- GNPTAB (N-acetylglucosamine-1-phosphate transferase subunits alpha and beta)
- NR2F2 (nuclear receptor subfamily 2 group F member 2)
- UQCR10 (ubiquinol-cytochrome c reductase, complex III subunit X)
- PLK1 (polo like kinase 1)
- SLC4A4 (solute carrier family 4 member 4)
- PTGDS (prostaglandin D2 synthase)
- GINS1 (GINS complex subunit 1)
- NFIB (nuclear factor I B)
- ZWINT (ZW10 interacting kinetochore protein)
- DEK (DEK proto-oncogene)
- KIF11 (kinesin family member 11)
- RGS4 (regulator of G protein signaling 4)
- DCXR (dicarbonyl and L-xylulose reductase)
- FANCI (FA complementation group I)
- TK1 (thymidine kinase 1)
- CENPF (centromere protein F)
- LYPLA1 (lysophospholipase 1)
- NELL2 (neural EGFL like 2)
- TYMS (thymidylate synthetase)
- PKIA (cAMP-dependent protein kinase inhibitor alpha)
- NDC80 (NDC80 kinetochore complex component)
- PCLAF (PCNA clamp associated factor)
- RFC3 (replication factor C subunit 3)
- BIRC5 (baculoviral IAP repeat containing 5)
- IGF1 (insulin like growth factor 1)
- MYCBP (MYC binding protein)
- RTN1 (reticulon 1)
- EMP2 (epithelial membrane protein 2)
- ASPM (assembly factor for spindle microtubules)
- FHL1 (four and a half LIM domains 1)
- H2AX (H2A.X variant histone)
- SPDEF (SAM pointed domain containing ETS transcription factor)
- MCM3 (minichromosome maintenance complex component 3)
- PRSS23 (serine protease 23)
- NCAPD3 (non-SMC condensin II complex subunit D3)
- TMEM14A (transmembrane protein 14A)
- MKI67 (marker of proliferation Ki-67)
- PBK (PDZ binding kinase)
- TMPO (thymopoietin)
- DLD (dihydrolipoamide dehydrogenase)
- C7 (complement C7)
- HADH (hydroxyacyl-CoA dehydrogenase)
- NT5DC2 (5'-nucleotidase domain containing 2)
- CCNB1 (cyclin B1)
- RAD51C (RAD51 paralog C)
- B3GNT1
- BCHE (butyrylcholinesterase)
- ATAD2 (ATPase family AAA domain containing 2)
- DSCC1 (DNA replication and sister chromatid cohesion 1)
- S100A13 (S100 calcium binding protein A13)
- TOP2A (DNA topoisomerase II alpha)
- TFF1 (trefoil factor 1)
- TFPI2 (tissue factor pathway inhibitor 2)
- DLGAP5 (DLG associated protein 5)
- RFC5 (replication factor C subunit 5)
- OIP5 (Opa interacting protein 5)
- TUBB (tubulin beta class I)
- DTL (denticleless E3 ubiquitin protein ligase adapter)
- PRDX3 (peroxiredoxin 3)
- RARRES2 (retinoic acid receptor responder 2)
- MRPL16 (mitochondrial ribosomal protein L16)
- HPRT1 (hypoxanthine phosphoribosyltransferase 1)
- SNRNP25 (small nuclear ribonucleoprotein U11/U12 subunit 25)
- GINS2 (GINS complex subunit 2)
- PCNA (proliferating cell nuclear antigen)
- NAT1 (N-acetyltransferase 1)
- UBE2C (ubiquitin conjugating enzyme E2 C)
- ISOC1 (isochorismatase domain containing 1)
- VDAC1 (voltage dependent anion channel 1)
- EFEMP1 (EGF-like fibulin extracellular matrix protein 1)
- PEG10 (paternally expressed 10)
- SPC25 (SPC25 component of NDC80 kinetochore complex)
- CDC25A (cell division cycle 25A)
- NEK2 (NIMA related kinase 2)
- CCNF (cyclin F)
- CENPA (centromere protein A)
- KIF20A (kinesin family member 20A)
- STMN1 (stathmin 1)
- TRIP13 (thyroid hormone receptor interactor 13)
- BUB1 (BUB1 mitotic checkpoint serine/threonine kinase)
- DPYD (dihydropyrimidine dehydrogenase)
- ASF1B (anti-silencing function 1B histone chaperone)
- CXCL12 (C-X-C motif chemokine ligand 12)
- NRIP1 (nuclear receptor interacting protein 1)
- CCND1 (cyclin D1)
- TSPAN6 (tetraspanin 6)
- UNG (uracil DNA glycosylase)
- SNRPD1 (small nuclear ribonucleoprotein D1 polypeptide)
- GUCY1A1 (guanylate cyclase 1 soluble subunit alpha 1)
- STRA13
- ADI1 (acireductone dioxygenase 1)
- FEN1 (flap structure-specific endonuclease 1)

Set: BRD-K18163752_-666_MCF7_24.0_h_10.0_um
